Set: AC-67-TM11_10uM
Species: Homo sapiens
Database: Harmonizome dataset NIBR DRUG-seq U2OS MoA Box Gene Expression Profiles
Description: Dose=10uM, ML323, USP1–UAF1 inhibitor targeting USP1, WDR48 (Novartis, 60167849)
Link: https://pubchem.ncbi.nlm.nih.gov/compound/60167849
Set type: drug perturbation
Association: gene-drug perturbation associations by differential expression of gene following drug perturbation
Measurement: gene expression by RNA-seq

Increased expression (3):
PPDPF, RHOG, PRR20G

Decreased expression (1):
- EIF1B (eukaryotic translation initiation factor 1B)
